Gene list: digoxigenin-4680
Species: Homo sapiens
Database: Harmonizome dataset CMAP Signatures of Differentially Expressed Genes for Small Molecules
Set type: small molecule perturbation
Association: gene-small molecule associations by differential expression of gene following small molecule perturbation
Measurement: gene expression by microarray

Increased expression (99):
STK17B SRSF5 CXCR4 JUN ETS2 SLC4A7 MYLIP DLX2 LRIG2 WSB1 EDN1 ARC IL6R MCL1 IL11 GADD45B CTH ANKRD12 TENT5C SLC30A1 CYP1B1 TMEM156 ZFP36 ABL2 AMOTL2
DUSP1 EGR2 SLC19A2 PIM1 ZBTB40 GEM SAFB2 TIPARP TXNIP TGFB2 EFNA1 N4BP2L2 EGR1 HNRNPD H3C6 MAFF ZBTB10 CCNL1 CRKL AFF4 ADM GPR87 ZNF24 PER1 FOSB
CCN1 RUNX1 FOSL2 CLCF1 NR4A2 KCNJ2 IL33R FOS YTHDC1 PVR TNFSF9 KITLG TSC22D2 ZNF442 RASSF1 KLF4 AREG ID3 PSPC1 PPP1R15A AKAP9 HIC2 TNFAIP3 CLK1 PMAIP1
TEX14 OR2B6 STC2 H4C8 RHOB IP6K2 H2AC8 ATF3 PTGS2 IL6 CLK4 CDKN2AIP H2BC8 OVOL1 LPIN1 H2BC21 TUFT1 GGA2 JUNB SFPQ TGFA CYP1A1 BACH1 STX3

Decreased expression (99):
ABCG2, ABI3BP, AMT, APOL6, BCL11A, BEND5, BHLHE41, C1orf105, C22orf46P, CABYR, CASP5, CBR3, CCNO, CCT6B, CDKL3, CEL, CISH, CLBA1, CYP39A1, DCAF4, DDN, DNAAF2, DTX4, EFNA3, FADD,
FAM131B, FAM53B, FANCF, FMO4, FOXRED2, FRMPD1, GEMIN4, GEMIN6, GLS2, HOXA1, HOXA11, HOXA2, HOXC4, HPS6, HSPA1L, IFIT2, IFIT5, IL17RB, IRAK4, JRKL, KCNS3, KIZ, KLF13, KRCC1, KRT20,
LHX6, LIME1, LINC00339, LOC100127972, LPAR4, LTC4S, MACF1, MAP6D1, MCMBP, MGP, MUC3A, MYOZ3, PDE6B, PLEKHA2, POLR1HASP, RAB3A, RFC4, RGS20, RHOBTB1, RIOX1, RPL23AP32, RPP40, RPUSD2, SCN1B, SEPHS2,
SETMAR, SH3TC1, SH3TC2, SHROOM2, SLC25A28, SLC9A2, SMARCAL1, SNHG3, SPATA1, STAB2, SYNE3, SYT17, THAP7, TRIM21, TRIM45, TST, TYW2, USP27X, WNT10B, ZBED8, ZCWPW1, ZNF239, ZNF365, ZNHIT2
